Gene set: Lats1 2-Mutated Uveal Melanoma GSE115181 1
Species: Mus musculus
Database: Enrichr library RNAseq Automatic GEO Signatures Mouse
Study: GSE115181
Set type: genes differentially expressed between conditions of a GEO RNA-seq study

Up-regulated or higher (250):
9930111J21Rik2, Abca9, Abcb1b, Acsl5, Adam19, Adamts2, Adcy7, Adgrg5, AI607873, Aida, Akr1b8, Aldh18a1, Alox5ap, Ankrd1, Antxr2, Anxa1, Anxa3, Ap1s1, Apobec1, Apobec3, Arhgap45, Arpc1b, Arrb2, Arsi, Asns,
B4galnt1, Baz1a, BC017643, Bicc1, Bin2, Bmp1, Bst2, C1qa, C1qb, C1qc, C3ar1, Cald1, Calhm2, Calu, Capza1, Casp12, Cav1, Ccdc88a, Ccn5, Cd109, Cd248, Cd44, Cd72, Cd74, Cdk6,
Cep170, Cep83, Clec5a, Clic1, Cmip, Cmtm3, Col14a1, Col3a1, Col5a1, Col5a2, Col5a3, Coro1a, Crlf1, Csf1, Ctps1, Ctss, Cx3cr1, Cxcl13, Cyp4f18, Cyth4, Dbn1, Dhx58, Dock10, Dock8, Dok3,
Ecscr, Ehbp1l1, Eif1a, Eif4ebp1, Ext1, F2r, Fabp5, Fam114a1, Fblim1, Fbln2, Fcgr1, Fes, Fhl2, Fibin, Fkbp10, Fn1, Frmd6, Fxyd5, Fzd2, Gadd45b, Gas7, Gask1b, Gatm, Gdpd3, Ggta1,
Glipr2, Gm7332, Gvin1, Gvin2, H2-Aa, H2-Ab1, H2-Eb1, Havcr2, Hexb, Hlx, Hs6st2, Ifi203, Ifi204, Ifi211, Ifi44, Ifi44l, Ifngr1, Ifngr2, Igha, Ighg2b, Ighg2c, Ighm, Igkc, Il13ra1, Il1b,
Il3ra, Inhba, Inpp5d, Ipcef1, Irf7, Irf8, Isg15, Isg20, Itga4, Itgb1, Jph2, Klf10, Klf6, Lama4, Lgals9, LHFP, Lif, Lilra5, Lox, Loxl2, Loxl3, Lrrc32, Lrrc8c, Lsp1, Ebf3,
Marcks, Marcksl1, Masp1, Mmp14, Mndal, Mob3a, Mthfd2, Mx1, Myadm, Myo1b, Nckap1l, Nid1, Nox4, Ntpcr, Nucb2, Nupr1, Oas1a, Oas1g, Oas2, Oas3, P4ha1, Pamr1, Pde3b, Pdlim1, Phf11d,
Phlda3, Pik3cg, Pak1, Plau, Pld4, Plekho1, Plod2, Pmepa1, Postn, Pou2f2, Ppic, Ppig, Ppip5k2, Ppp1r14b, Ppp1r18, Prkab2, Ptpn12, Rassf1, Rbfox2, Rbm25, Resf1, Rgs10, Rgs2, Rnase4, Rock1,
Rock2, Rps13-ps1, Rras2, Rtp4, Rubcnl, S1pr2, Sat1, Selplg, Septin11, Septin7, Serpinb9b, Sh2b2, Sipa1, Slamf9, Slc16a3, Slc1a6, Slfn8, Slfn9, Snx7, Socs3, Sp100, Spcs3, Spi1, Ssh2, Sting1,
Sulf2, Tagln2, Thbs3, Timp1, Tmem119, Tmod3, Tnfrsf12a, Lcp1, Tpm3, Tpm4, Tppp3, Trim12c, Trim30a, Trim47, Ttc13, Twist1, Ubtd1, Vcan, Vcp-rs, Vim, Vmp1, Vsir, Wsb1, Zdhhc20, Zfp991

Down-regulated or lower (250):
Impg1 Rapgef4 Ggt1 Htr3a Rdh12 Rab37 Inpp5k Prph2 Atp7b Abcc4 Opn4 Cxxc4 Fscn2 H2ac18 Tyr Prodh Gsx2 Dhrs1 Adh6a Pip4p2 Slc48a1 Rbm20 Crygd Ppm1h Usp32
Sag Tmem98 Nqo1 Aldh7a1 Nxnl1 Arsg Rdh11 Pde6a Meak7 Prcd Etnk1 Gabra4 Rhobtb2 Ccdc24 Gm21451 Pcdhga9 Ankfn1 Bphl Ttr Arl6ip1 Gm5468 Nr2e3 Flvcr2 Jcad Cntnap4
Nherf1 Fam243 Pmel Gabrb1 Gstt2 Baiap2l2 Ttc7b Nat8f1 Rs1 Cbr1 Slc16a8 Slc24a1 Pdc Sgsm2 Itpk1 Retsat Klf15 Atrnl1 Abhd14b Slc25a42 Oca2 Efcab14 Gask1a Tmem201 Rtbdn
Lrat Gm10638 Shf Degs1 Enpp2 Prepl Il17re Gcat Ppp1r37 Crygn Rgs9bp Niban1 Tshr Mcf2l Herc3 Dmxl2 Tmem72 Xylt1 Ccdc141 Samd11 Pttg1 Gip Rasgrp3 Tgm1 Trhde
Slc19a1 Ermn Mob3b Gm973 Tgfbr3 Alpl Map3k5 Phlpp2 Slco1c1 Pon1 Gnat1 Aco1 Dnmt3c Cngb1 Abca4 Gm12715 Hnf4a Chrm2 Vegfb Samd7 Ppfibp2 Cdr2 Trpv4 Kank1 Gm15725
Tbc1d30 Chad Bdh2 Gpam Gpi-ps Spire2 Adora2b Slc16a1 Osbp2 Rgs9 Gnb5 Wfikkn2 Cpt1a Gsg1l Aldh5a1 Ak3 Klhdc8b Fam13a Pigz Mtor Ftl1-ps1 Fbxo10 Lmo1 Hbb-bt Unc119
Nog Slc5a6 Tlcd4 Ankrd44 Rom1 Lratd2 Tmem237 Stk39 Tex2 Camsap3 Cdc14a Cryz Cd82 Gramd1b Rgr Ptges Rho Polr1a Mtx3 Tbc1d1 Nprl3 Rp1 Pkp4 Fam222a Arfgef2
Mlana Gm9625 Mt3 Pde6g Cdip1 Mcoln3 Tmem232 Fbxo27 Ppp1r13b Aldh2 Slc7a10 Gtf2a1 Mpv17l Iqgap2 Insrr Tle4 Mitf Lmtk2 Zc2hc1c Pip4k2c Stra6 Pcca Ahcyl2 Cpa2 Lrrc24
Tmx4 Arhgef37 Ermap Guca1b Slc24a5 Clcnka Zfp691 Jakmip2 Ftl2-ps Clcn2 Tspan10 Smad9 Cpeb4 Kcnj14 Oc90 Cdhr1 Rcvrn Slc27a1 Serpine3 Ftl1-ps2 Grk1 Dusp4 Map6d1 Slc7a4 Rab27a
Slc6a9 Ggact Slc2a12 Gm525 Abhd2 Pld5 Hipk2 Rbl1 Nlk Npsr1 Epb41 Gm8730 Trib1 Cnga1 Acad10 Rdh5 Galm Gpr146 Angptl7 Laptm4b Tbc1d2 Nrl Bmp2 Exoc3l2 Sncaip
